Gene set: BRD-K46033477
Species: Homo sapiens
Database: Harmonizome dataset LINCS L1000 CMAP Chemical Perturbation Consensus Signatures
Set type: small molecule perturbation
Association: gene-small molecule associations by differential expression of gene following small molecule perturbation
Measurement: gene expression by L1000 assay

Increased expression (22):
PRKCH, RNF167, B3GNT4, ICOSLG, ACP5, SRC, QTMAN, OR1D2, EYA3, CCL17, TEK, PFN1, NMD3, FAM171A1, IL15RA, POP5, HRH2, HLA-F-AS1, LPAR6, SMARCD1, KCNA10, SLC66A1

Decreased expression (29):
NVL, RGP1, DEGS1, SOX30, RCAN3, NRDE2, ZNF654, TFAP2C, TGFBR2, OR3A1, FAM169A, GABRA2, EDDM3B, UCN, SPECC1L, SREBF1, HRK, DPEP2, BRWD1, ANKRD40CL, LTB4R, ZNF749, RNF41, ZNF721, CRK,
PATJ, ZNF549, MTMR3, NAGK
